CRCGN012_HEPG2_24H:F17
Homo sapiens, Harmonizome dataset Carcinogenome Chemical Perturbation Carcinogenicity Signatures

adipamide 2.51 um perturbation at 24 h in HEPG2 (Carcinogenome)

Set type: small molecule perturbation
Association: gene-small molecule perturbation associations by differential expression of gene following small molecule perturbation
Measurement: gene expression by L1000 assay

Increased expression (30):
GSTZ1 MLLT11 ADRB2 LCN2 MYLK RPP38 ABCC5 PPARG RPL39L MAMLD1 BACE2 CXCL2 INPP4B PLSCR1 SMARCD2 ADGRE5 P4HTM E2F2 MOK UBQLN2 EVL NOTCH1 COPS7A CCL2 EPHA3
COX6A1 LOC122526780 HSPA1A IKZF1 CLPX

Decreased expression (38):
KDM3A CDC20 ST6GALNAC2 CHMP4B DHRS7 OXA1L UGDH EGF DSG2 CASP3 MRPS2 NVL CD320 CNDP2 TUBB6 FIS1 ADI1 CCNB1 MANBA CD58 ZDHHC6 ETFB TARBP1 PDLIM1 ITGA4
HOXA2 ZMYM6 ANKRD10 PRPF4 USP3 YME1L1 RAI14 SEC22A EFS PKIG EPHB2 CDC25B CHKB
